Table Mining of CRISPR Studies
Organism: Homo sapiens
Source: Enrichr
Each entry lists hits from tables of published CRISPR screens.

Missense correlated snps variants, PMC3907334 (Table2): MLPH, SACK1F, LILRB2, LMTK2, PDLIM5, HOXB13, POU5F1B
Monte carlo yielded mcfs feature, PMC6210469 (Table2): IGFBP2, HOXA10, BCL11A, PRDX1, NEFL, SPRY4, IGF2BP3, GNG12
Msy duplication autosomal gene, PMC4740989 (Table2): MED14, UBE2Q2, LSM1, ECT2, HAVCR2, LIMD2, PRRC2C, XPR1
Multi testis tissue filtered eqtls, PMC5811030 (Table3): CES1, KLHDC4, TMEM41B, ZNF185, ARMC7, UROS, DMAC1, SYTL3
Mutants identified list, PMC5430608 (Table2): VPS4A, LEMD3, CUL3, PDCD6, CRX, UBA1, PKD2
Myeloid implications leukemia aml acute, PMC6770227 (Table1): CEBPA, GPX3, C1R, TERT, DNMT3A, MEG3, ITGBL1, GATA4
Naked viral drugs trials mediated, PMC6491712 (Table2): GDNF, FILGRASTIM, HBB, GNE, ADA, SGSH
Nanoparticles microenvironment pre characteristics tumor, PMC5893903 (Table1): CCR2, SOCS1, STAT3, MIF, PPIB, EZH2, WNT16
Nested indel sgrnas generated validation, PMC5636703 (Table2): FZD2, FZD1, FZD4, FZD5, FZD8, FZD7
Nhsbt need erythrocyte identification rare, PMC5991592 (Table1): KEL, SLC14A1, GYPB, BCAM, ACKR1, FUT1
Nod gfp sleeping beauty insertion, PMC4683661 (Table3): SLC39A10, CNBD1, RSPO3, MSL3B, SLC16A10, SERINC1
Nodes hub deg ppi, PMC6340944 (Table3): PSMC6, MAPK8, PIK3CB, GNG5, SNU13, LPAR3
Nonsynonymous polymorphisms annotation sets nucleotide, PMC4546546 (Table2): PICALM, CD2AP, MS4A6A, ABCA7, BIN1, CLU, EPHA1
Nuclear microrna cancer, PMC5822656 (Table3): HEPARANASE, IFI27, CDKN2A, PCDH9, HOXD4, P21
Oligonucleotide sequences primers, PMC6460615 (Table1): TBX1, SOX1, SOX2, SOX17, AFP, PAX6, KLF4, GAPDH
Oligonucleotides time real primer pcr, PMC4764856 (Table1): SOX2, CXCR4, PDX1, HNF1B, MIXL1, FGF5
Transglutaminases nssnvs individuals exac alleles, PMC5332030 (Table4): TGM2, TGM1, F13A1, TGM7, TGM6, TGM5, TGM4, TGM3
Opiate heroin dependence addiction characteristics, PMC6747085 (Table1): TPH2, CYP2D6, OPRK1, HTR1B, OPRM1, DRD4, COMT, SLC6A4
Osteosarcoma fox family functions cells, PMC5535717 (Table1): FOXC2, FOXF1, FOXL1, FOXM1, FOXO1, FOXP2
Ovine interference caprine expressions rnai, PMC6735269 (Table6): FKBP8, MSTN, TRIM28, PRNP, DNMT1, BZW2
Pairs assays quantitative time rt, PMC6431650 (Table1): EEF1A1, XBP1, EDEM1, FAS, PLIN3, PLIN2, PCK2, PCK1
Pancreatic typical location function involved, PMC6757267 (Table2): HULC, HOTAIR, LINC-ROR, GAS5, UCA1, TUG1, H19
Parkinson causes disease genetic, PMC5655877 (Table1): PINK1, UCHL1, MAPT, ATP13A2, LRRK2, HTRA2, SNCA
Pat time real pcr primers, PMC5028735 (Table1): CDK1, BCL2, BAX, CASP3, CCNDB1, GAPDH
Patient cardiomyopathy ipsc derived specific, PMC4826691 (Table6): DES, TAFAZZIN, TNNT2, PTPN11, PKP2, MYH7
Pcr pairs qrt quantitative time, PMC5946002 (Table1): CALHM1, CALHM2, P2RX7, TRPC2, P2RX5, GJA1, TRPM5
Pd anti effect alterations therapy, PMC6159743 (Table3): PBRM1, APLNR, PTEN, BRCA2, B2M, EGFR
Pd status methylation dna associated, PMC5513956 (Table1): PRKN, UCHL1, MAPT, ATP13A2, CYP2E1, NPAS2
Pennycress orthologues controlling agronomic traits, PMC4401323 (Table2): PTPN11, SHP1, ABI3, ANO1, DGAT1, ALLC, RRAGC
Pharmacogenetics dosing group clinical working, PMC5085745 (Table2): SLCO1B1, TPMT, UGT1A1, DPYD, CYP2D6, CYP2C19
Phenotyping cellular crispri pathways selected, PMC5448163 (Table1): PARC, AASDHPPT, MCAT, ACACB, ACP3, TRIM25
Phih halovirus cds annotated coding, PMC6210493 (Table1): PCNA, FGF3, POR, WNT1, ADA, TECRL
Pigment coloration patterns fish selected, PMC7026194 (Table1): SLC24A5, MC1R, LTK, MC5R, PMEL, SOX10, TYR
Plp reactive inactivation defective cause, PMC6423912 (Table1): ALDH4A1, PLPBP, ALDH7A1, PDXK, ALPL, PNPO, MOCS2
Pnets cohort previously sample sequence, PMC5793777 (Table2): DAXX, ATRX, BRCA2, MTOR, MEN1, TP53
Polq tr tandem repeats fuzzy, PMC3303744 (Table5): TBP, ATXN3, ATXN2, HTT, CACNA1A, ATXN7, ATN1, ATXN1
Polyalanine diseases, PMC3303744 (Table2): SOX3, PABPN1, ZIC2, HOXD13, FOXL2, HOXA13, PHOX2B, RUNX2
Polyglutammine diseases, PMC3303744 (Table1): TBP, ATXN3, ATXN2, CACNA1A, ATXN7, ATN1, ATXN1
Primer list, PMC6749091 (Table2): RLBP1, SOX2, MITF, PAX6, RPE65, KLF4, GAPDH, VSX2
Primers, PMC6224395 (Table1): DPP10, ZNF506, PCDHA6, UNC5D, GAPDH, LRRC4C
